GSE125782 3 V 2 GLUTAMINE MOUSE
Mus musculus, Enrichr library RummaGEO DrugPerturbations 2025

Study: GSE125782
Set type: genes differentially expressed after treatment with a drug or compound
Resource: https://rummageo.com/

Up-regulated or higher (1217):
Pitpnb, Mrps17, ZNF646, Eif2b1, Tceanc2, Nop2, Rhob, Nfya, Brpf3, Marchf6, Phldb2, B3galnt2, Sars1, Mybl2, Nop58, Nherf1, Cpne2, Coq4, Slc38a2, Zfyve19, Arid2, Dcp2, Trim26, Atf3, Fastkd1,
Zfp57, Efnb2, Nfkb2, Mospd1, Prkg2, Chac1, Parva, Tab2, Fam168b, Adra2a, Dennd4a, Tmem127, Stx8, Gclc, Larp1, Pcmt1, POM121C, Ccn2, Wnt7a, Igfbp3, Card10, Tnpo1, Mybbp1a, Rgs12, Riok2,
Smurf1, Adi1, Ctdspl2, Eif2s1, Tmem33, Etv4, Zcchc10, Chml, Nup98, Plcxd2, Bltp3a, Vapb, Akap9, Tmed4, Ankrd1, Crnkl1, Sgf29, Vps54, Ghrl, Epha4, Slc38a7, Pwwp2b, Zfand2a, Bclaf1, Bub1,
Rrp12, Stam2, Vav2, Stat6, Agps, Add3, Zmynd19, Ttc13, Nrbp2, Itga3, Ubtf, Caskin1, Vps26a, Sf3a1, Ppp4r3a, Strbp, Zfhx4, Zbtb40, Scyl3, Wdr5, Mrps23, Ddx3x, Glce, Spry2, Ccar1,
Phex, Noa1, Svep1, Ttll4, Trmt61a, Traip, Arhgap17, Acacb, Entr1, Slc6a8, KIAA0930, Rxfp4, Srbd1, Mrps5, Wasl, Hoxd4, Nars1, Tbc1d20, Iws1, Actr2, TP53BP2, Emc3, Bag5, Fktn, Ptgs1,
Baiap2l1, Myc, Rtcb, Dgkh, Aldh18a1, Rnmt, Tubb4a, Clns1a, Smcr8, Git1, Pex5l, Cop1, Podxl, Med22, Fbxw11, Atp6v0e2, Nif3l1, Ncoa5, Itch, Erlin1, Degs1, Hoxd8, Jagn1, Samd5, Ifrd1,
Isyna1, Crtc3, Hnrnph3, Maml1, Noc4l, Glmn, Bcl2l1, Mrps18a, Dgke, Ttc1, Rbm18, ZNF566, Tjp1, Pole, Eif4a3, Cpsf4, Dhx33, Abi1, Zfr, Zfp24, Kif5b, Slc1a5, Vta1, Brd2, Abl2,
Gpatch4, Cript, Tnfrsf12a, Slc30a4, Zfp668, Hyou1, Senp5, Fzd6, Nr2c2ap, Gtf2h1, Tnfaip3, Asf1a, Baz1b, Atp13a3, Cux1, Elmo1, Spred2, Wdr43, Lrrc14, Ppm1l, Brap, Nfatc1, Nhsl1, Npc1, Jdp2,
Prim1, Nf2, Vps33a, Cdk17, Chd7, Slc39a6, Hsd17b12, Kctd5, Trim39, Bpnt1, Gucd1, Stau1, Spopl, Btaf1, Sort1, Ralgps2, Urm1, Fbxo48, Ube2d1, Rnf114, Stk35, Casd1, Ttc17, Cers2, Suco,
Baz1a, Nploc4, Shmt1, Lonrf1, Uqcc1, Dusp8, Ankrd52, Fam91a1, Snx24, Nubp2, Myo19, Tug1, Fastkd2, Arid4a, Gns, Gmeb2, Slc7a1, Chd1, Smg7, Abcg2, Cpeb4, Cggbp1, Thsd7a, Hoxb7, Gpt2,
Muc16, Cdk12, Dnaja1, Clcn3, Sgms2, Tlk1, Mthfd2, Thap12, Mcm7, Afg2a, Gars1, Crkl, Pigg, Neurl4, Sf3a2, Vps37b, Chmp4b, Nthl1, Shmt2, Pdrg1, Hmga1, Grina, Gemin5, Leprotl1, Mib1,
Ticrr, Snrpb2, Psmc3, Pwwp3a, Arrdc4, Txnrd1, Dpysl3, Plagl2, Zbed4, Mrpl47, Gcc1, Lgals9, ZNF644, Api5, Eif6, Aqr, Txnl4a, Gtf3c4, Clcn5, Lgr4, Ccdc117, Cars1, Mvb12b, Exoc5, Abhd17c,
Fhip1b, Psme3, Hnrnpm, Fam13b, Nhsl2, Creg1, Rnpepl1, Rccd1, Sel1l, Rhbdd1, Ccdc137, Slc35h1, Trnt1, Bdnf, Trim33, Cab39, Trib3, Cdh2, Slc1a4, Stim1, Mims2, Ppp1r15b, Ehd4, Dusp3, Mex3c,
Dnaaf9, Mapk4, Atxn2, Mafg, Ppat, Cyc1, Tcp11l1, Cxadr, Tsr1, Srpk1, Imp4, Fam171b, Vkorc1l1, Zfp462, Ptpn11, Adar, Cep126, Mex3d, Kansl3, Zfp422, Nbea, Slc43a3, Gpn1, Yod1, Hes1,
Rnf4, Baz2a, Afg2b, Epha2, Cln3, Rnf187, Steap1, Rrp1b, Pmpcb, Axl, Tmem150a, Bop1, Zc3h7b, Snx11, Colec12, Bbs5, Agap1, Lacc1, Epg5, Gtf2f2, Zbtb43, Zbtb44, Kcnh2, Arhgef2, Dpp9,
Brf1, Asb6, Nol6, Plcb4, Dclre1c, Usp8, Sdcbp2, Ptpn21, Impact, Pitx1, Bcar1, Bmi1, Sema3a, Gzf1, Ctns, Rpusd2, Mta2, Atf6, N4bp2, Zfp800, Rnf185, Sox12, Xrcc1, Rprd1b, Pus10,
Zcwpw1, Xrcc6, Ndufaf5, Sap30bp, Slc35b4, Top1, Ptar1, Abhd12, Drg2, Hectd1, Zfp512b, Sox4, Gucy1a2, Ndufb9, Phf5a, Pde3b, Rnase12, Gask1b, Pip4k2c, St6gal1, Ankib1, Fbxw2, Vangl2, Tada2b, Dnaaf10,
Scaf8, Larp4, Oplah, Mrps2, Phf20, Zfp318, Nedd4l, Nxt1, Sipa1l1, Dctn5, Ern1, Piezo2, Insyn1, Hars1, Vegfa, Mpg, Cdc42ep1, Dmxl1, Mn1, Nfyb, Cct6a, Arl8b, Sco1, Klhdc10, Snx16,
Atp6v1c1, Resf1, Sppl3, Eif2s2, Mdn1, Arhgap45, Lats2, Ndufs3, Usp6nl, Pde5a, Txnip, Ndufv1, Mak16, Nacc2, Gpr107, Srsf6, Wac, Noct, Efna5, Brca1, Pdzd8, Fam98b, Dusp4, Usp36, Psat1,
Rbsn, Dcaf13, Ctnna1, Sec61a2, Mtcl1, Cdin1, Utp14a, Tcof1, Cramp1, Ppp4r1, Ptrh2, Specc1, Aldh1l2, Ddx39b, Rc3h2, Npr2, Aar2, Becn1, Tnrc6c, Rnps1, Sos2, Hmga2, Tdg, Zbtb2, Zfp652,
Plaur, Dyrk2, Nup35, Zbtb18, Dennd11, Itpripl2, Ypel5, Psph, Rbm38, Hycc1, Oga, Rbm19, Mob1b, Tor1aip2, Wdr76, Surf2, Plin2, Orc2, Taf1a, Fen1, Trim56, Ssrp1, Pus7, Haspin, Klhl21,
Rab39b, Eif3m, Msantd4, Zfp106, Itpa, Eif4g2, Lamb1, Pip4k2a, Gps1, Klhl22, Nt5dc3, Ogfr, Adsl, Rab5if, Basp1, Plekhb2, Phf6, Mrm3, Ptprk, Zbtb33, Mettl16, Cdc40, Eif5, Wfs1, Snrnp200,
Nopchap1, Zwint, Upf2, Dclk2, Arih2, Traf6, Lama5, Gtpbp2, Hipk3, Cables2, Gnl3, Zfp704, Trmt1l, Psmb3, Bid, Actr1a, Wrap53, Wdr24, Prr13, Polr2a, Lman2l, Umps, Cgnl1, Stbd1, Asap2,
Sap130, Tars3, Klhl42, P2rx3, Mgme1, Ftsj3, Zdhhc5, Tgfa, Twnk, Bzw1, Gcn1, Traf4, Usp46, Fzd3, Appbp2, Utp3, Fnip1, Rnf24, Slc35e3, Recql4, Ing5, Brcc3, Slc35c1, Ep300, Ddx27,
Klf5, Ccdc32, Trappc8, Knop1, Hoxc5, Ube2d2a, Ppm1e, Dtwd2, Mfsd11, Lemd2, St7, Pds5a, Gxylt1, Zbtb26, Zfp655, Vps29, Atrn, Tnks2, Ndor1, D5Ertd579e, Etv5, Sirt1, Atf5, Gata3, C1qbp,
Hspa14, Azin1, Polr3a, Wdr18, Polr2j, Neo1, Syne2, Micall1, Aldh7a1, Prkab1, Spry4, MORC2, Zfp770, Fkbp5, Sbds, Zgpat, Gtpbp10, Samhd1, Adgrl3, Arfrp1, Rheb, Grpel1, Zfp280c, Fiz1, Ap3d1,
Atp2a2, Nupr1, Rab11fip3, Ttpal, Sinhcaf, Rpl34, Fam50a, Socs6, Pin4, Col4a2, F11r, Arpc5l, Ncald, ZNF180, Cndp2, Nup50, Uck1, Proser1, Capn2, Ndel1, Xpo4, Fsaf1, Zswim1, Med13, Gpatch8,
Sos1, Aif1l, Josd1, Dhx37, Has2, Nrip1, Antxr2, Wwc1, Gas6, Camsap1, Rars1, Sh2b1, Gapvd1, Denr, Ergic3, Ube2g2, Tmem115, Hsp90aa1, Oser1, Taf2, Senp1, Caprin1, Plppr3, Ino80e, Pes1,
Kntc1, Ikbkg, Pgm1, Niban1, Coq10b, Rbm42, Ubr1, Nr2f2, Helq, Etf1, Sorbs3, Dgkd, Pop4, Cmss1, Emc7, Itgav, Heatr1, Slc30a1, Arhgap42, Smyd4, Afdn, Trp53rkb, Gtf3c6, Orc4, Cdca7,
Chmp1b, Stam, Pdzrn3, Rflnb, Smad7, Tmx3, Usp34, Dynll2, Atp6v0a2, Nt5c2, Gnpda1, Sufu, Washc5, Tead1, Sec23b, Polr3k, Rmp64, Mthfd1l, Togaram1, Itga6, Samd8, Gtf2f1, Exosc9, Tnfrsf21, Sft2d2,
Nucb1, Wdr12, Cebpz, Pafah1b1, Jmjd4, Tshz2, Cstf1, Fam120c, Abcf2, Dnttip1, Evi5, Chordc1, Ccdc136, Mafk, Tbc1d16, Dpp8, F2r, Psmc4, Flvcr1, Aste1, Mex3a, Bend3, Polg, Cdipt, Cubn,
Sgpl1, Rnf8, Npnt, Tgfbrap1, Dusp6, Atp6ap1, Snx19, Kpna4, Ndst1, Atp9b, Spring1, Cdk2, Ptprn, Pus1, Zscan29, Chka, Hunk, Psmf1, Snapc4, Trpm7, Dlx2, Usp14, Ythdc2, Mrps18b, Clip2,
Abcc4, Fgd3, Scpep1, Chd2, Nat10, Socs7, Aatf, Inafm2, Recql, Jag1, Trub2, Atm, Ercc2, Ltbp4, Gga2, Tmem231, Qser1, Plekha3, Flnc, Ttc9c, Cldn12, Mtcl2, Uhmk1, Mtmr10, Pfas,
Lpl, Emc6, Cstf2, Ywhag, Vezf1, Hspa5, Dido1, Fnbp4, Col4a1, Socs5, Bcat1, Cyb5r1, Nlk, Cdk8, Brox, Stard9, Znhit6, Apobr, Rbm15b, Tgif1, Ppp1r15a, Tars1, Pofut1, Mark3, Atf4,
XNDC1N, Hdac11, Wdr4, Itsn2, Nipsnap1, Tpp1, Ak3, Rbm12, Trmt6, Foxg1, Smg5, Phrf1, Pgam5, Tma16, Pa2g4, Uspl1, Flcn, Hsph1, Pkmyt1, Cwf19l1, Slc7a5, Rnf44, Atxn7l3b, Ica1, Mtx2,
Bloc1s2, Crk, Akap12, Mcm10, Ccdc15, Utp6, Rnf111, Hbegf, Sfmbt1, Med19, Ankhd1, Usp39, Ythdf1, Phf14, Eaf1, Magi3, Ppil1, Snrnp70, Csnk1e, Olfml2b, Tead2, Top3a, Mat2a, Trim65, Ncs1,
Impdh1, Sf3b4, Chst14, Rbm28, Senp3, Enoph1, Ccnd1, Nop14, Ahsa1, Zbtb39, Nsl1, Cuedc2, Mrpl35, Tnrc6a, Rragb, Tmem87a, Gle1, Mbp, Src, Steap2, Slc25a44, Setbp1, Caskin2, Msh6, Cdv3,
Ncoa3, Pak1ip1, Slc35b1, Kif5c, Fam222a, Arfgef2, Ddx19b, Mad1l1, Ccdc9b, Fam107b, Rps6ka2, Setx, Fndc4, Slc16a1, Pcgf6, Ncoa6, Dbr1, Zdhhc13, Bicd1, Ascc2, Fitm2, Phf12, Zfp629, Klhl23, Dhx16,
Axin1, Mfap3, Hgh1, Cdc42se2, E2f3, Rad51, Xrcc2, Ccnd2, Psmc3ip, Jcad, Dhrs13, Lmtk2, Elmo2, Mapk8ip1, Dhx8, Nup188, Ccdc134, Nolc1, Prkar2a, Cdsn, Reps1, Nol10, Sf3b6, Mfsd1, Lratd2, Smurf2,
Otud4, Dnajc5, Brix1, Pea15a, Wdr46, Lrpprc, Bysl, Tmem120a, Agpat1, Mlh3, Arl5b, Celf1, Vrk1, Ddit3, Supt6, Barx1, Ncor1, Snrpb, Srsf3, Pip4k2b, Aff4, Nfs1, Mga, Uhrf1, Wdr74,
Dhx57, Slc38a1, Kansl1, Dsn1, Vldlr, Rhot1, Amotl1, Ldlrad3, Pum3, Mcm8, Msantd7, Pabpc1l2b, Tomm34, Zyx, Ralgapb, Plcg1, Tanc1, Tsn, Rtf2, Fcf1, Lpgat1, Pdap1, Rybp, Sgo1, Sh3bp5,
Mrpl32, Atxn7l3, Asns, Ddx21, Nptxr, Trmt2a, Zfp598, Uggt1, Sec11a, Rnf14, Thumpd3, Soat1, Tex10, Ppa1, Tmem126a, Wnt7b, Xpot, Arid1a, Tspan8, Polr1b, Slc3a2, Tmcc3, Gins1, Ints2, Slc35f6,
Napa, Abcf1, Xpo5, Thoc1, Pmepa1, Eif1ad, Ppp1r26, Polr1a, Slc25a46, Ttyh3, Reep6, Ss18, Pbdc1, Kdm6b, Trmt10c, Tle4, Mrpl49, Hspa4, Ppm1g, Polr3f, Tatdn2, Letm1, Lsm14a, Irgq, Mrpl20,
Txn2, Phgdh, Abhd2, Psmd13, Slc35e4, Ccne1, Ctdp1, Haus2, Raly, Anapc1, Jade3, Ppil4, ZNF280B, Commd9, Cdk11b, Trip6, Tmem87b, Frmd4a, Pdcd2, Tomm70a, Gabra4, Eml5, Rabep1, Rbbp8, Sipa1l3,
Chaf1b, Dok6, Ppp1r10, Gosr2, Rin1, Wdfy3, Mrpl12, Ncln, Natd1, Phtf2, Polr1e, Clcn7, Gtpbp1, Lrrc59, Lrp12, Gnpnat1, Shroom3, Pik3c2a, Orai2, Mllt1, Frrs1, Csnk2b, Nup214, Mdfic, Srfbp1,
Ltbp1, Atad5, Ywhab, Procr, Fastkd5, Grpel2, Nectin2, Flywch1, Spata46, Arhgap21, Smad4, Homer3, Utp4, Sesn2, Ykt6, Ormdl3, Stk4, Tmsb4x, Nufip2, Tbpl1, Gls2, Pno1, Larp1b, Spast, Limk1,
Ccn4, Ung, Mmgt1, Map3k2, Ankrd10, Aff1, Zbtb24, Ccnt1, Taf4b, Arl8a, Nphp1, KIAA1217, Nbeal2, Nle1, Secisbp2l, Dyrk1a, Msln, Rbbp6, Llph, Dtl, Wdr3, Eif4ebp2, Gpr161, Tmx2, Cacul1,
Ogt, Nol11, Upk1b, Rbm17, Pdcd11, Vcam1, Pias2, Pitpnm2, Zfp664, Tmem86a, Wasf3, Crcp, Vash2, Cactin, Pphln1, Sptan1, Anks1, Zfp830, Mapkap1, Usp48, Zfyve27, Slc25a5, Ncoa4, Miga2, Lrrfip1,
Map4k4, Rbm45, Epb41l4a, Rmdn3, Csnk2a1, Wars1, Lrfn4, Fez2, Pwp2, Set, Lrrc8b, Trim37, Zc3hav1l, Utp20, Ranbp3, Stard7

Down-regulated or lower (1493):
Aacs, Abca1, Abca5, Abca9, Abcb1b, Abcc1, Abcd4, Abcf3, Abhd4, Abhd5, Abhd8, Ablim1, Acadm, Acads, Acadvl, Acat1, Ackr3, Acly, Aco1, Acsf2, Acsl3, Acsl4, Acss2, Acta2, Actr8,
Adam19, Adamts12, Adamts5, Adamts1, Adamts7, Adamts9, Adamtsl4, Adgrl1, Adgrl2, Adipor1, Adprh, Aebp1, Afap1l2, Ago1, Agtpbp1, Ahcyl1, Ahdc1, Ahr, Aim2, Aipl1, Ak4, Akr1a1, Akr1e1, Akt2, Aldh3a1, Aldoa,
Alg9, Ampd3, Anapc2, Angptl2, Ank, Ankle1, Ankrd17, Ankrd28, Anln, Ano8, Anp32a, Anp32b, Anp32e, Anxa1, Anxa2, Anxa4, Anxa5, Anxa6, Anxa7, Aopep, Ap1g1, Ap2a2, Ap2m1, Ap3b1, Ap3s1,
Apln, Aplp2, App, Aprt, Aqp1, Arcn1, Arf1, Arf5, Arfgap3, Arhgap18, Arhgap19, Arhgap28, Arhgap31, Arhgap32, Arhgdia, Arhgef1, Arhgef10, Arhgef19, Arhgef3, Arhgef39, Arid5b, Arl6ip5, Arln, Armcx2, Armcx4,
Arnt, Arpc1b, Arpc2, Arrdc3, Arsa, Arsj, Asah1, Asdurf, Asph, Aspm, Ass1, Atf7, Atg3, Atl3, Atp10a, Atp11a, Atp2b1, Atp2b4, Atp2c1, Atp5if1, Atp5mj, Atp6v0b, Atp8b2, Atrx, Atxn1,
Atxn10, AU040320, Auh, Aurkaip1, Aurkb, B3galnt1, B4galt1, Bacc1, Bag1, Baiap2, Bbs2, Bckdk, Bcl3, Bcl9l, Bend4, Bhlhe22, Bhlhe40, Bicc1, Birc2, Bmf, Bnip3, Bpnt2, Brd9, Bsg, Btbd1,
Btbd2, Btbd9, Btd, Btf3, Btg1, Bub1b, C1qtnf6, C1rl, C2cd5, Ca13, Ca5b, Cacna1b, Cacna1c, Cacng8, Cald1, Calm1, Calm2, Calm3, Calr, Camk1d, Camkk2, Capg, Capn1, Capzb, Card6,
Carf, Casp9, Cast, Cav1, Cc2d1a, Cc2d1b, Cc2d2a, Ccdc102a, Ccdc18, Ccdc50, Ccdc80, Ccdc88a, Ccl2, Ccn1, Ccn3, Ccnb1, Ccnb2, Ccni, Ccpg1, Ccr1, Cd109, Cd200, Cd47, Cd82, Cd9,
Cd99l2, Cda, Cdc16, Cdc20, Cdc25b, Cdc42, Cdc42ep3, Cdc42se1, Cdc50a, Cdca2, Cdca3, Cdca8, Cdh11, Cdh19, Cdk5rap2, Cdk5rap3, Cdkn2c, Cebpb, Cebpd, Cenpa, Cenpe, Cenpf, Cenpt, Cep15, Cep20,
Cep70, Cep85, Cetn3, Cfdp1, Cfl1, Cgref1, Chd3, Chd9, Chi3l1, Chmp2a, Chmp6, Chpt1, Chst12, Chst3, Cic, Cited2, Ckap2, Ckap2l, Ckap4, Cks2, Clcn6, Clic4, Clk1, Clstn1, Clta,
Clybl, Cmc2, Cmpk1, Cmtm4, Cnep1r1, Cnn2, Cnn3, Cnot1, Cntln, Cog4, Cog6, Col11a1, Col12a1, Col16a1, Col1a2, Col2a1, Col3a1, Col4a5, Col4a6, Col5a1, Col5a2, Col6a2, Col8a1, Colgalt1, Copa,
Copb2, Copg1, Copg2, Cops5, Cops7a, Coq9, Cox4i1, Cox7c, Coxfa4, Cpe, Cpeb2, Cpne3, Creb3l2, Crebrf, Crlf1, Cryz, Csad, Csde1, Cspg4, Cspp1, Ctbp1, Scp2, Ctdsp2, Ctnnb1, Ctps1, Ctps2,
Ctsl, Cwc27, Cx3cl1, Cyb5b, Cyb5r3, Cyld, Cyp26b1, Cyp39a1, Cyp51, Cyp7b1, Cyth3, Dab2, Dag1, Daglb, Dazap2, Dbi, Dbp, Dcaf15, Dcaf6, Dcaf8, Dclk1, Dctn6, Dcxr, Ddb1, Ddit4,
Ddost, Ddx50, Decr1, Def8, Dek, Depdc1a, Dhcr24, Dhcr7, Diaph3, Dip2c, Dixdc1, Dlg4, Dlgap5, Dnajb4, Dnajc13, Dnajc8, Dnase1l1, Dnm1, Dnpep, Dock5, Dock7, Dok4, Dpy19l1, Dpy19l4, Dpysl2,
Dse, Dst, Dync2h1, DYNLT2, Dysf, Dzip3, Ece1, Eci2, Ecm1, Ecpas, Ect2, Edc4, Eef1a1, Eef1b2, Eef2, Eeig2, Efemp2, Efna1, Ehd1, Ehmt2, Eif2a, Eif3e, Eif3h, Eif4g1, Eif4g3,
Eif5b, Ell, Ell2, Eloa, Elovl1, Elovl6, Emilin1, Emp2, Enpp1, Hlf, Epb41l1, Epb41l2, Epdr1, Epm2aip1, Eps15, Eps15l1, Eps8l2, Erbin, Eri1, Eri3, Errfi1, Etfa, Eva1b, Evc, Evi5l,
Exoc3, Eya4, Ezh1, Fabp5, Fads1, Fads2, Faf1, Fam111a, Fam114a1, Fam120a, Fam149a, Fam149b, Fam162a, Fam193b, Fam20b, Fam3c, Fam8a1, Fas, Fau, Fbln1, Fbn1, Fbn2, Fbxl2, Fbxl3, Fbxo10,
Fbxo31, Fcgrt, Fdft1, Fdps, Fermt2, Fgf7, Fggy, Fhip1a, Filip1l, Fkbp10, Fkbp8, Fkbp9, Flii, Flot1, Flot2, Fmn2, Fmnl2, Fmnl3, Fn1, Fndc3a, Fndc3b, Focad, Fosl2, Foxc1, Foxd1,
Foxn3, Foxo1, Foxo3, Foxp1, Fst, Fstl1, Fth1, Fto, Fut9, Fxr1, Fxyd5, Fyco1, Fzd1, Fzr1, G2e3, G6pdx, Gaa, Gabarap, Gale, Galk1, Galm, Galnt2, Ganab, Gas1, Gas2l3,
Gas7, Gatad2a, Gatd3a, Gbf1, Gcc2, Gcnt1, Gcnt4, Gdi1, Gdi2, Gfpt1, Gipc1, Gja1, Gjb4, Glg1, Gli3, Glo1, Glra1, Glrx, Glt1d1, Glud1, Glul, Gmds, Gmeb1, Gmnn, Gnai2,
Gnai3, Gnao1, Gnb1, Gnb2, Gnb4, Gng10, Gng12, Gng5, Gnl1, Gnpat, Golga2, Golgb1, Gpr153, Gpr176, Gprc5b, Gprin3, Gpsm2, Gpx1, Gpx4, Gpx8, Gramd1a, Gramd4, Grb14, Grem2, Gsap,
Gsn, Gspt1, Gtf2b, Gtf2e2, Gtpbp3, Gxylt2, Gypc, H1f0, H2ac1, H2az1, H2az2, H3-3A, H6pd, Hacd4, Hadha, Hapln4, Haus8, Hbp1, Hcfc1r1, Hcfc2, Hdac6, Hdgf, Hdlbp, Hebp1, Hectd3,
Hif1a, Hipk2, Hivep1, Hivep2, Hjurp, Hk1, Hmbs, Hmgb2, Hmgcr, Hmgcs1, Hmgn2, Hmgn3, Hmmr, Hnrnpa0, Hnrnpd, Hnrnpk, Hnrnpl, Hnrnpul1, Hook3, Hoxa3, Hp1bp3, Hr, Hs3st5, Hsd17b7, Hsdl2,
Hsp90b1, Hspa4l, Htra1, Htra2, Dap, Id2, Idh1, Idh2, Idi1, Ier3, IFI27L2, Ifnar2, Ift172, Ift56, Ift80, Igf1, Igf2r, Igfbp7, Igsf3, Igsf8, Ikzf2, Il13ra1, Il17rc, Il1r1, Il1rap,
Il1rl1, Il1rn, Il34, Il4ra, Il6st, Ilk, Incenp, Inf2, Inpp4a, Inpp5b, Insig1, Ints8, Ip6k1, Ipo4, Iqgap3, Iqsec1, Irf1, Irx2, Isg15, Itga11, Itga5, Itgb1, Itgb5, Itm2a, Itm2b,
Itm2c, Jak1, Jpt1, Junb, Kars1, Kat2b, Kazald1, Kctd17, Kctd2, Kdelr1, Kdm1a, Kdm5c, Keap1, Khnyn, KIAA0040, KIAA1614, Kif11, Kif20a, Kif20b, Kif21b, Kif23, Kif26b, Kif2c, Kifap3, Kirrel1,
Klf4, Klf7, Klf9, Klhl5, Klhl9, Knstrn, Kpna2, Kpna6, Krt16, Lactb, Lactb2, Lamc1, Lca5, Lcn2, Ldha, Ldlr, Ldlrap1, Leprot, Lgals3, Lgi2, Lhfpl1, Lif, Lig1, Lipa, Lix1l,
Lman1, Lmna, Lmo7, Lonrf3, Loxl1, Loxl4, Lpar1, Lpin1, Lpp, Lrba, Lrch2, Lrig1, Lrig3, Lrrc41, Lrrc42, Lrrk2, Lsm4, Lss, Ltbp3, Luc7l2, Lurap1l, Ly6e, Lyrm2, Lysmd3, Lyst,
Lztr1, M6pr, Macf1, Maf1, Mafb, Maged1, Maged2, Man2a1, Map1a, Map1lc3b, Map2k6, Map2k7, Map3k4, Map4, Map7d1, Mapk1, Mapk12, Mapk3, Mapk8ip3, Mapre2, Marf1, Mast4, Matn2, Pcm1, Mbnl1,
Mbnl2, Mbnl3, Mboat1, Mbtps1, Mcm3, Mcub, Mdh1, Med12, Med13l, Medag, Mef2d, Megf8, Melk, Hgf, Mfhas1, Mgat5, Mgst1, Mical1, Micall2, Mier1, Mif, Mitf, Mki67, Mkx, Mlkl,
Mllt3, Mmaa, Mmab, Mmp14, Mmp16, Mmp2, Mmp28, Mms22l, Morc4, Morf4l1, Morf4l2, Mov10, Mpdz, Pfn2, Mpnd, Mpst, Mpzl1, Mr1, Mrc2, Mri1, Mroh1, Mrpl17, Mrpl30, Mrpl48, Mrps30,
Mrtfa, Msi2, Msmo1, Msn, Msx1, Mta3, Psap, Mtmr11, Mtmr6, Mtnr1b, Mvb12a, Mvd, Mvk, Mvp, Mxd3, Mxd4, Mxi1, Mxra7, Mxra8, Myadm, Mycbp2, Mydgf, Myh9, Myl12b, Myl6,
Mylip, Mylk, Myo10, Myo1b, Myo6, Myo9a, Myo9b, Myof, N4bp1, Nab1, Nacc1, Nadk, Nadk2, Narf, Naxe, Nbn, Ncam1, Ncapd2, Ncaph2, Ncoa2, Nde1, Ndrg4, Ndufa13, Necap2, Nedd9,
Neil3, Net1, Neurl1b, Nfat5, Nfia, Nfix, Nfkb1, Nfkbia, Nfkbiz, Niban2, Nid1, Ninj1, Nipsnap2, Nisch, Nktr, Nnt, Nod1, Notch2, Notum, Npc2, Nphp3, Nphp4, Nptn, Nqo1, Nr4a2,
Nrdc, Nrg1, Nrk, Nrn1, Nrp2, Nsdhl, Nt5dc1, Ntn1, Ntrk3, Nudt2, Nudt6, Nup133, Nup205, Nusap1, Oaf, Oat, Oaz1, Oaz2, Odf2l, Ogdh, Olfml3, Id3, Orc3, Osbpl3, Osbpl9,
Osgep, Osmr, Ost4, Ostn, Oxa1l, Oxct1, P2rx4, P3h1, P3h4, P4ha1, P4hb, Pak3, Pak4, Pakap, Palld, Papss1, Pard3, Parp12, Parp8, Parvb, Paxx, Pbk, Pbrm1, Pbx1, pc,
Pcbp1, Pcbp2, Pcdh18, Pcdh19, Pcif1, Pck2, Pcolce, Pdcd6ip, Pdcl3, Pde4b, Pde6d, Pdgfra, Pdgfrb, Pdia4, Pdia5, Pdia6, Pdk1, Pdk3, Pdlim5, Pdp1, Pdpn, Pdxk, Pef1, Peli2, Penk,
Per1, Per3, Pfkl, Pfkm, Pfkp, Pgam1, Pgd, Pgghg, Pgk1, Pgm1, Phkb, Phldb1, Phpt1, Pi15, Pi4ka, Pias1, Pias3, Pigq, Pik3ip1, Pik3r1, Pik3r2, Pink1, Pip4p1, Pkn2, Pkp1,
Pla2g15, Plaa, Plac9, Plag1, Plat, Plcb1, Plcb3, Plekha2, Plekhg5, Plk1, Plod2, Plpp3, Pls3, Plxna2, Plxnb2, Pmvk, Pnisr, Pnrc1, Poc1b, Podnl1, Pold2, Polh, Polr2c, Pomgnt1, Pon3,
Pop1, Pou6f1, Ppard, Ppia, Ppic, Ppp1r12b, Ppp2r1a, Ppp3ca, Ppp3cb, Ppp6r2, Praf2, Prcp, Prdx1, Prdx2, Prdx5, Prelid1, Prex2, Prkaca, Prkar2b, Pros1, Prrx1, Cap1, Prune2, Psd3, Psip1,
Psma2, Psma5, Psmb2, Psmd1, Psmd2, Psme2, Pspc1, Ptbp3, Ptch1, Tep1, Ptgr1, Ptk2b, Ptma, Ptms, Ptp4a3, Ptpdc1, Ptpn13, Ptpn3, Ptprs, Pwwp3b, Pxk, Pmp22, Pygb, Qsox1, R3hdm2,
Rab1b, Rab2a, Rab32, Rab3d, Rab6b, Rab7b, Rabgap1l, Rabggtb, Racgap1, Rad18, Rad21, Rad23a, Rad23b, Rad51b, Radil, Rai2, Rala, Ralgds, Rangap1, Rap1a, Rap1gds1, Rarg, Rb1cc1, Rbbp4, Rbl2,
Rbm5, Rbms2, Rbms3, Rbpj, Rcan3, Rcc2, Rcn3, Rdh11, Pan2, Repin1, Rere, Rev1, Rev3l, Rfwd3, Rfx7, Rgs3, Rhobtb3, Rigi, Rin2, Ripk2, Ripor1, Rlf, Rnase4, Rnasel, Rnd3,
Rnf11, Rnf13, Rnf130, Rnf145, Rnf150, Rnf19b, Rnf20, Rnf213, Rnf26, Rnf7, Ror2, Rpl11, Rpl13, Rpl13a, Rpl15, Rpl22, Rpl24, Rpl29, Rpl3, Rpl31, Rpl32, Rpl35a, Rpl36, Rpl36a, Rpl37a,
Rpl38, Rpl4, Rpl41, Rpl6, Rpl8, Rpl9, Rplp1, Rps10, Rps14, Rps15, Rps18, Rps20, Rps24, Rps25, Rps26, Rps27a, Rps28, Rps29, Rps4x, Rps5, Rps6ka1, Rps6ka4, Rps7, Rps9, Rsrp1,
Rtkn, Rtn3, Rtraf, Runx3, S100a10, S100a4, Samd9l, Sash1, Sbf2, Sbno2, Sbsn, Sc5d, Scaf11, Scara5, Scarb1, Scfd1, Scmh1, Scml2, Sdc1, Sdc2, Sdc4, Sdcbp, Sdha, Sdhb, Sec14l1,
Sec16b, Sec23a, Sec24b, Sec24c, Sec24d, Selenoo, Sem1, Sema3c, Sema3f, Senp7, Septin10, Septin2, Septin5, Serinc5, Serpine1, Serpine2, Serpinf1, Sesn1, Sestd1, Setd5, Setd7, Setdb1, Sf3b1, Sf3b2, Sfmbt2,
Sfr1, Sgk1, SGO2, Spp1, Sgtb, Sh3d19, Sh3glb1, Sh3kbp1, Sh3pxd2a, Shc1, Shc2, Shcbp1, Shisa5, Sik3, Sil1, Sim2, Sipa1, Siral2, Sirpa, Skap2, Slc16a10, Slc18a1, Slc25a1, Slc25a13, Slc25a37,
Slc25a4, Slc25a51, Slc2a1, Slc30a5, Slc35e1, Sat2, Slc38a4, Slc39a10, Slc39a13, Slc39a14, Slc40a1, Slc44a1, Slc48a1, Slc4a7, Slc4a8, Slc5a3, Slc6a6, Slc7a2, Slc9a1, Smad5, Smad9, Smap2, Smarca2, Smc2, Smc3,
Smc4, Smdt1, Smim7, Smpd3, Snai1, Snapc3, Snd1, Snta1, Snx1, Snx10, Snx13, Snx14, Snx17, Snx18, Snx25, Snx33, Snx4, Snx5, Snx7, Snx9, Socs3, Sod1, Sod3, Sorcs1, Xdh,
Sox9, Sp1, Spag7, Sparc, Spg7, Spop, Sppl2a, Sptbn1, Sqle, Sqor, Add1, Srebf2, Srgap3, Sri, Srp68, Srpx2, Srrm1, Srsf4, Ssbp3, Ssbp4, Ssr1, Ssr2, Ssr3, Ssr4, St3gal2,
Stac2, Stard13, Stard4, Stat1, Stat2, Stat3, Steap3, Stil, Stk25, Stk38l, Stmn1, Stoml2, Stub1, Stx4a, Stx5a, Stxbp3, Suclg2, Sugp2, Sun2, Susd6, Syf2, Syk, Syne3, Synpo, Syt11,
Tacc1, Tacc3, Tagln2, Tanc2, Tap2, Tapbp, Tbc1d15, Tbc1d2b, Tbc1d8b, Tbc1d9b, Tbca, Tbcd, Tbce, Tbck, Tbl1xr1, Tbrg1, Tbx15, Tbx18, Tcf25, Tcirg1, Tdrd7, Tecr, Tef, Tenm3, Tent4a,
Tent5a, Terf1, Tet2, Tfap2a, Tfg, Tfrc, Tgfb2, Tgfbi, Tgfbr3, Tgfbrap1, Tgm2, Thbd, Thbs1, Thbs2, Them6, Thra, Tia1, Tiam1, Timm17b, Timp1, Timp2, Timp3, Tiparp, Tk1, Tkt,
Tle5, Tln1, Tlr2, Tmbim6, Tmed9, Tmem106b, Tmem134, Tmem176a, Tmem176b, Tmem184b, Tmem234, Tmem254, Tmem38b, Tmem43, Tmem47, Tmem50a, Tmem59, Tmsb10, Tnc, Tnfaip2, Tnfaip8, Tnfrsf1a, Tnfrsf1b, Tnrc6b, Tns2,
Tomm20, Tpi1, Tpm1, Tpm2, Tpm4, Traf1, Tram1, Trim47, Trip12, Trnau1ap, Trp53, Trps1, Trpt1, Tspo, Ttk, Ttc3, Ttc39b, Ttc39c, Ttll7, Tuba1a, Tuba1b, Tuba1c, Tubb2a, Tubb3, Tubb4a,
Tulp3, Tusc3, Tut7, Twf2, Twist1, Txn1, Txndc12, Txndc15, Txndc5, Uaca, Uap1, Uba1, Ubald1, Ubald2, Ubap1, Ubap2l, Ube2c, Ube2e2, Ube2j1, Ube2r2, Ube4b, Ubr4, Ubxn1, Ubxn7, Ufl1,
Ufsp2, Ugdh, Uimc1, Unc5c, Upf1, Uqcrb, Uqcrh, Use1, Usf3, Uso1, Usp1, Usp24, Usp40, Usp48, Usp5, Vamp5, Vasn, Vcan, Vcl, Vcp, Vdac3, Vdr, Vegfd, Vgll3, Vill,
Virma, Vps13a, Vps28, Vps35, Vps51, Vps8, Wasf2, Wbp2, Wdr1, Wdr48, Wdr59, Wdr6, Wdtc1, Wipf1, Wipi1, Wnt10b, Wnt5a, Wrn, Wwp1, Wwp2, Xpnpep1, Xrcc4, Ybx1, Yif1a, Ypel3,
Zbtb38, Zcchc24, Zdhhc8, Zdhhc9, Zfp112, Zfp260, Zfp36l1, Zfp503, Zfp523, Zfp654, Zfp775, Zic1, Zkscan8, Zmiz1, Zmym3, ZNF605
